Organism: Homo sapiens
Source: Enrichr library LINCS L1000 Chem Pert
Set type: genes differentially expressed after treatment with a drug or compound
Resource: https://clue.io/

Up-regulated or higher (154):
CAT, CYP51A1, ZNF586, PLEKHM1, DOCK2, ZSWIM1, NFATC3, ZNF593, ZSCAN12, PSMD9, ALG8, F10, CYP2A7, PATJ, DMWD, CA4, SRPK3, WWC2, ANXA2, IL17RC, ISOC1, CIB2, CD2BP2, BAX, NR0B1,
TAF7L, COL18A1, ZNF451, RARB, ADAM23, GHR, ZNF91, SLC30A10, APBA1, DLEC1, DHRS7, CCKBR, CCNA1, EMG1, ERG, CASQ2, CDKN2A, CA5BP1, OSGIN1, OGDH, CREBL2, C2CD2L, ANXA9, ATN1, KIF18B,
APOE, DNASE1L3, CAP2, MPIG6B, BNIP3, PLS1, ANKMY1, DCLK1, TEDC2, NR2F6, DST, ZNF787, DMAC2, CLDN15, VAMP2, ZWILCH, ZNHIT3, EPHA3, CRYGA, BIRC2, CXCL10, GALC, HMBS, C1orf35, FKBP6,
IGHM, APAF1, EPOR, SLC5A6, CHMP6, ST3GAL6, CLCN7, CREG1, KIR3DL1, AURKA, KATNA1, VWA7, GRN, FGF8, HTR5A, HESX1, ZNF79, NIBAN1, CCND2, HRH4, ALDOB, FAM149A, HIC2, RIPOR1, ZNHIT2,
GTF2H3, ALDH7A1, ZNF783, EIF2D, DGCR8, FRS2, ESRRA, HADHA, BEST2, HDAC6, ATXN2L, LAMA3, USP22, NUDCD3, ARIH1, CPNE3, BMP10, DCTD, ANKRA2, SLC38A6, CAPN9, ARID1A, C5, SLC14A2, CALCRL,
CCNA2, DDX42, PLPBP, PGM1, CDS2, ITGA10, ARL4C, DAPK1, NR0B2, HSPH1, RIMS2, FBXO24, PNLIPRP2, ELP4, ARHGAP28, CA12, AGPAT1, COCH, CACNA1D, GADD45A, ALAS1, CMPK1, BCL6, ZNHIT6, TGFB2,
MELK, DNAH3, MAP3K4, DNAJC7

Down-regulated or lower (112):
- AASDHPPT (aminoadipate-semialdehyde dehydrogenase-phosphopantetheinyl transferase)
- ABHD2 (abhydrolase domain containing 2, acylglycerol lipase)
- ACTN4 (actinin alpha 4)
- ACTR2 (actin related protein 2)
- ACTR5 (actin related protein 5)
- ADAMTS8 (ADAM metallopeptidase with thrombospondin type 1 motif 8)
- AGER (advanced glycosylation end-product specific receptor)
- ALX3 (ALX homeobox 3)
- ANGPT2 (angiopoietin 2)
- ANKRD12 (ankyrin repeat domain 12)
- AP2S1 (adaptor related protein complex 2 subunit sigma 1)
- AP3S2 (adaptor related protein complex 3 subunit sigma 2)
- APOA1 (apolipoprotein A1)
- ARHGAP25 (Rho GTPase activating protein 25)
- ARHGAP33 (Rho GTPase activating protein 33)
- ARID4B (AT-rich interaction domain 4B)
- ARID5B (AT-rich interaction domain 5B)
- ARL3 (ARF like GTPase 3)
- ASGR1 (asialoglycoprotein receptor 1)
- ATP5MG (ATP synthase membrane subunit g)
- ATXN1 (ataxin 1)
- B3GALT1 (beta-1,3-galactosyltransferase 1)
- BAHCC1 (BAH domain and coiled-coil containing 1)
- BBIP1 (BBSome interacting protein 1)
- BECN1 (beclin 1)
- BLK (BLK proto-oncogene, Src family tyrosine kinase)
- BMP4 (bone morphogenetic protein 4)
- BTG3 (BTG anti-proliferation factor 3)
- CACNA1I (calcium voltage-gated channel subunit alpha1 I)
- CALY (calcyon neuron specific vesicular protein)
- CAMSAP2 (calmodulin regulated spectrin associated protein family member 2)
- CASP3 (caspase 3)
- CCDC88A (coiled-coil and HOOK domain protein 88A)
- CCHCR1 (coiled-coil alpha-helical rod protein 1)
- CCNH (cyclin H)
- CD6 (CD6 molecule)
- CD81 (CD81 molecule)
- CDH3 (cadherin 3)
- CDHR1 (cadherin related family member 1)
- CDK5RAP3 (CDK5 regulatory subunit associated protein 3)
- CEP76 (centrosomal protein 76)
- CLN3 (CLN3 lysosomal/endosomal transmembrane protein, battenin)
- CRYBB1 (crystallin beta B1)
- CRYZ (crystallin zeta)
- CSPG5 (chondroitin sulfate proteoglycan 5)
- CTRL (chymotrypsin like)
- CUL9 (cullin 9)
- CYFIP2 (cytoplasmic FMR1 interacting protein 2)
- CYP2A7P1 (cytochrome P450 family 2 subfamily A member 7 pseudogene 1)
- DAXX (death domain associated protein)
- DDX3X (DEAD-box helicase 3 X-linked)
- DDX46 (DEAD-box helicase 46)
- DEGS1 (delta 4-desaturase, sphingolipid 1)
- DIPK2B (divergent protein kinase domain 2B)
- DMAC2L (distal membrane arm assembly component 2 like)
- DNASE1L1 (deoxyribonuclease 1 like 1)
- DPYSL4 (dihydropyrimidinase like 4)
- DSP (desmoplakin)
- EIF1AX (eukaryotic translation initiation factor 1A X-linked)
- ELAVL1 (ELAV like RNA binding protein 1)
- EP300 (EP300 lysine acetyltransferase)
- ERAP1 (endoplasmic reticulum aminopeptidase 1)
- EXO5 (exonuclease 5)
- EXOSC4 (exosome component 4)
- FAM149B1 (family with sequence similarity 149 member B1)
- FGA (fibrinogen alpha chain)
- FHL1 (four and a half LIM domains 1)
- FPGT (fucose-1-phosphate guanylyltransferase)
- FTSJ1 (FtsJ RNA 2'-O-methyltransferase 1)
- GABRR2 (gamma-aminobutyric acid type A receptor subunit rho2)
- GAS2 (growth arrest specific 2)
- GPR137 (G protein-coupled receptor 137)
- H3C8 (H3 clustered histone 8)
- HAO1 (hydroxyacid oxidase 1)
- HBB (hemoglobin subunit beta)
- HFE (homeostatic iron regulator)
- HMG20B (high mobility group 20B)
- HRC (histidine rich calcium binding protein)
- HUS1 (HUS1 checkpoint clamp component)
- IL16 (interleukin 16)
- IL1A (interleukin 1 alpha)
- IREB2 (iron responsive element binding protein 2)
- JMJD6 (jumonji domain containing 6, arginine demethylase and lysine hydroxylase)
- JPT2 (Jupiter microtubule associated homolog 2)
- KCNA6 (potassium voltage-gated channel subfamily A member 6)
- KLF3-AS1 (KLF3 antisense RNA 1)
- METRN (meteorin, glial cell differentiation regulator)
- MISP (mitotic spindle positioning)
- MNAT1 (MNAT1 component of CDK activating kinase)
- MPP3 (MAGUK p55 scaffold protein 3)
- MYO1F (myosin IF)
- NPM1 (nucleophosmin 1)
- NRIP1 (nuclear receptor interacting protein 1)
- NUSAP1 (nucleolar and spindle associated protein 1)
- P3H2 (prolyl 3-hydroxylase 2)
- PAN2 (poly(A) specific ribonuclease subunit PAN2)
- PREPL (prolyl endopeptidase like)
- PRR15L (proline rich 15 like)
- PSMD10 (proteasome 26S subunit, non-ATPase 10)
- RFX5 (regulatory factor X5)
- SH3BP5 (SH3 domain binding protein 5)
- SMNDC1 (survival motor neuron domain containing 1)
- SPAG7 (sperm associated antigen 7)
- STAT5B (signal transducer and activator of transcription 5B)
- TMCO1 (transmembrane and coiled-coil domains 1)
- TMEM258 (transmembrane protein 258)
- UBE2L6 (ubiquitin conjugating enzyme E2 L6)
- USP14 (ubiquitin specific peptidase 14)
- VCL (vinculin)
- WDR83OS (WD repeat domain 83 opposite strand)
- YRDC (yrdC N6-threonylcarbamoyltransferase domain containing)
- ZNF148 (zinc finger protein 148)

Set: CPC008 HEPG2 6H-vorinostat-10.0
